Gene list: GSE192870 2 V 1 PALBOCICLIB HUMAN
Species: Homo sapiens
Database: Enrichr library RummaGEO DrugPerturbations 2025
Study: GSE192870
Set type: genes differentially expressed after treatment with a drug or compound
Resource: https://rummageo.com/

Up-regulated or higher (7):
CCL2, F13A1, PENK, CAPN5, CFAP61, FGFBP1, ATP2B4
